Set: Calmidazolium
Species: Homo sapiens
Database: Enrichr library LINCS L1000 Chem Pert Consensus Sigs
Set type: genes differentially expressed after treatment with a drug or compound
Resource: https://maayanlab.cloud/sigcom-lincs/#/Download

Up-regulated or higher (238):
ABCA3, ACTG2, ADORA2B, AGR2, AKT3, AMIGO2, ANO1, ANXA1, ANXA3, APOD, APOLD1, AREG, ARHGEF2, ARMCX3, ASNS, ATF3, ATF4, ATP2C2, AXL, BAZ2B, BHLHE40, BTG1, CAP2, CAPG, CBS,
CCDC59, CCL2, CCN1, CCN2, CD55, CEACAM6, CEBPB, CFD, CHAC1, CLDN3, CNPY3, CREB3L1, CREB3L2, CSGALNACT2, CST1, CTH, CUEDC1, CX3CL1, CXCL2, CXCL3, CXCL8, CYP2J2, CYP51A1, DDIT3, DDIT4,
DDX10, DNAJB6, DNAJB9, DRAM1, DUSP5, DUSP6, ECI1, EEF1D, EGR1, EIF2AK3, EIF4EBP1, EZR, F3, FADS1, FBN2, FGD6, FLOT1, FMO2, FNDC3B, FOSL1, FOXD1, FOXG1, FOXJ3, FTH1, FZD2,
GABRP, GADD45B, GATM, GEM, GFPT1, GNA14, GNE, GPR183, GPRC5A, GRB10, GREM1, GSAP, HBEGF, HERPUD1, HES1, HMGCS1, HSPA13, IER3, IER5, IFRD1, IGFBP4, IKZF1, IL1A, IL6, INPP1,
INSIG1, ISG20, JMJD1C, KCNJ15, KCNN2, KCNN4, KDELR3, KIF14, KLF6, KRT81, KYNU, LAMP5, LARP6, LDLR, LGR5, LIPG, LPL, LRRC17, MAFF, MATN2, MBNL2, MBOAT7, MGLL, MLPH, MNAT1,
MOCOS, MSLN, MSMO1, MTHFD2, MUC5B, MX1, MYC, MYH11, NAMPT, NANS, NEBL, NEDD9, NFIL3, NFKBIA, NMRK1, NNMT, NR4A1, NUCB2, NUP58, NUPR1, OLFM4, OLFML2A, PAPSS2, PCK2, PDGFRL,
PDLIM1, PER1, PER2, PHGDH, PHLDA1, PID1, PLA2G7, PLAAT3, PLPP2, PLPP3, PNKP, PPP1R15A, PSAT1, PTBP2, PTGS2, PTN, PTX3, PYCR1, RGS1, RGS16, RRBP1, RSL24D1, S100P, SALL1, SAT1,
SCGB1A1, SCGB2A2, SEC24D, SEC62, SFRP1, SHMT2, SIK1, SLC12A2, SLC19A2, SLC1A4, SLC38A1, SLC39A8, SLC3A2, SLC75A1, SLC7A1, SLC7A11, SLC7A5, SLCO1B3, SLCO4A1, SLPI, SOX9, SPAG1, SPATS2L, SPINK4, SPRY2,
SQSTM1, SRD5A1, SRGN, STC2, TACC2, TBCE, TCF12, TCN1, TFF1, TFF3, TGIF1, TIPARP, TLK2, TMEM267, TMEM63A, TNFAIP6, TNFRSF10B, TNFSF10, TNIP1, TNNT1, TNS3, TRIB3, TRIM16, TRIM2, TRIM22,
TRMT11, TSC22D1, TSC22D3, TTC17, UGCG, VEGFA, VLDLR, XBP1, XPOT, ZCCHC8, ZFP36, ZFP36L1, ZHX2

Down-regulated or lower (249):
ABCC4, ACOT7, ACVR1B, ADA2, ADGRE1, ADO, AFP, AHSG, AIF1, AKR1C2, AKR1C3, AKR7A2, AKT1, ALDOA, ANPEP, ANXA4, APLP2, APOA2, APOB, APOBEC3B, APOL1, ARL2BP, ARL6IP1, ASB6, ASF1B,
ATP5PF, B4GAT1, BEX4, BID, BIRC5, BMI1, BMP4, BTBD3, CA2, CADM1, CAPZB, CCL8, CCNA2, CCNB1, CCNE1, CD59, CD8A, CDC25A, CDC42, CDCA4, CDK1, CGA, CHEK1, CHGB, CHRNA3,
CHST2, CKAP2, CLSTN1, CLU, COL4A5, COLEC12, CP, CPB1, CPE, CTSA, CTSW, CX3CR1, CXADR, CXCL13, CYFIP2, CYTL1, DCK, DCT, DEXI, DHRS1, DHRS11, DLK1, DNAJA3, E2F2, EEF1A2,
EIF4EBP2, EIF5A, ENDOD1, ENG, ESRP2, ETFB, F13A1, FABP5, FAM120A, FASTKD5, FCN1, FGF9, FKBP1B, FLNA, FST, G3BP1, GABRE, GALNT2, GDE1, GLRX5, GNA11, GNAI1, GPC3, GPI, GYS1,
GZMA, HIGD1A, HLTF, HOXB7, HOXD1, HPRT1, HSD17B10, HSD17B2, HSPA8, HSPD1, IARS2, ICMT, IGFBP3, IGLL1, IL13RA2, IL2RG, IMPA2, INA, ITGB3, KAZN, KCNS3, KCTD12, KDM1A, KIF20A, KIF5C,
KLHL9, KRT16, KRT17, LAGE3, LANCL1, LEF1, LGALS2, LGALS3BP, LIG1, LUM, MAF, MAFB, MAL, MAOB, MARCKS, MBNL1, ME2, MEIS1, METTL9, MIPEP, MMP1, MOAP1, MPP1, MRPS16, MSL1,
MTCH2, MTCL1, MYCBP, MYCN, MYH10, NDFIP1, NDN, NDP, NDRG1, NDUFA8, NDUFAB1, NDUFV2, NEFH, NID2, NLRP2, NPTX2, NSG1, NUSAP1, NYNRIN, PBX3, PCMTD2, PCSK1N, PDZK1IP1, PEG3, PGAM1,
PI3, PNMA1, POLE3, POLR2A, PPBP, PRAME, PRDX2, PRKAR2B, PRUNE2, PSAP, PSMD10, PSMD6, PSME1, QDPR, RAD23B, RAD51C, RALB, RALGDS, RCN2, RELN, RFK, RIPK4, RPA1, RRM2, RXRA,
S100A13, S100A7, S100A8, S100A9, SCG5, SELENOP, SELENOW, SET, SH3BGRL3, SHROOM2, SKP1, SLC37A4, SLC6A8, SMARCD2, SMC2, SOD1, SPINK1, SPINK2, SPR, SPRR1A, SPRR1B, SPTSSA, SRM, SRSF1, STARD7,
SYNPO, TARDBP, TARP, TGFB1, TMEM14A, TMEM70, TNFRSF25, TPM4, TRAPPC3, TRAPPC4, TREM1, TRIB2, TSPAN6, TTLL12, TUBB2A, TUBB4B, TWSG1, TYRP1, UBR7, UNC119B, USP7, VAMP3, YWHAE, ZNF185
